Organism: Homo sapiens
Source: Harmonizome dataset RummaGEO Gene Perturbation Signatures
Set type: gene perturbation
Association: gene-gene perturbation associations by differential expression of genes across RNA-seq samples from NCBI GEO
Measurement: gene expression by RNA-seq

Increased expression (485):
FOXC1 ITPRIP PTPN21 POLR3D PRELID3A ATG12 ZNF510 ANKRD12 SPMIP6 TMEM47 TAF7 JDP2 ZNF8 MTX3 ZNF623 LIN7A HUS1 ZNF776 PRKAB1 HSPA5 AP3S2 SLC38A3 CHAC1 ZNF614 ABL2
SGTB SLC7A6OS VPS37A PPP1R15B ZNF736 MAP3K7 ARL8A FAM76B NFKBIL1 DNAJB9 KDM7A BTBD7 ZC3H8 ABHD5 TNK1 NDEL1 ARL14EPL ICAM4 TJP1 TLK2 ZNF189 LRRC37A3 CD2BP2 ZNF425 DMTF1
GOSR1 SCN5A ZNF319 DCP1A ZNF761 UBAP1 ZNF829 FOXA1 CHMP1B TBX2 LCP2 ZNF136 EXOC8 CSRP1 SMG5 NKAPD1 PTGS2 ZNF787 CCDC93 CYP4A22 JUN IFIT5 ZNF419 RNF103 CBLL1
YIPF5 ZFP1 FOSL1 CCDC186 ZNF200 ZNF420 ZNF616 SLC16A11 FLT4 HCLS1 SREK1IP1 IFRD1 BTG1 HECA RESF1 ZNF480 SEC16B PPIF TXLNA ZNF250 ZNF527 OSGIN1 MRPS18B CHIC2 MOAP1
STX16 ATF3 FBXO28 ZBTB21 SPANXN1 PHF13 ZNF28 FAM219A OCLN TXNRD1 UFM1 SESN2 TUFT1 GPN2 ZNF598 ZNF765 TRIM11 MAU2 ZNF551 RND3 PDRG1 JUND ZNF773 RIOK3 FBXO30
DIP2C SLC39A5 CEBPG LMO4 NIFK GTF2IRD2B MKNK1 ZSCAN32 R3HCC1L ZFP90 ZNF461 SLC7A11 EIF5 CCNJ ZC3H12A ZNF112 USP53 DOK3 KLHL21 ZNF746 KCTD21 RBAK-RBAKDN ZXDC DCP1B ZNF286A
ING5 RABIF ZNF26 INO80D WHAMM SLC25A21 ZCCHC8 NABP1 ARMC5 SP6 IRGQ KCTD5 GCC1 GSTT2 UPP1 ZNF621 TEKTIP1 PLCE1 CBX4 JOSD1 ZNF251 ZNF888 TSC22D2 ZKSCAN1 FBLIM1
TEX12 ETV3 IP6K2 BTN2A1 EPPK1 PNRC1 DPH3 NKX3-1 ORC6 ZNF260 SLC1A4 ZNF770 PEA15 RASSF6 ZNF274 ZKSCAN2 KIF5A TRIM35 SRXN1 RAB22A PXDC1 MIEF2 ZBTB10 ANKRD30B MAP1LC3B
ZNF165 BRD1 MXD1 ZNF391 PGA4 TFE3 KLHL36 RAB39B CYP4F11 HAPSTR1 CDPF1 ASB1 CEP104 PISD POLR3C TYW5 ZNF416 ZBTB41 ZNF24 ZNF549 ZNF592 IL11 SLC7A1 RHEBL1 ZNF525
CHRNA10 IKBKG SLC35G5 FOSL2 KLF6 ZSCAN21 SERTAD1 ZNF350 COA8 SETX BCAN USP49 GRPEL2 USP36 KLF4 MYRF SGCB KDM6B AKIRIN1 RASSF1 ZNF845 UPF1 DUSP12 CELF4 INO80
USP11 CDC37L1 FAM229A ZNF282 FLCN SLC35A2 ZNF550 GCLM DUSP16 ZNF696 ZNF766 ZNF778 ALKBH1 CLN8 RHOB MACIR ERVW-1 ZNF670 ZFP36 ZNF836 NWD2 GGNBP2 FBXL3 IRX4 SLC25A25
PCBD2 ZBTB6 ZNF808 ALOXE3 WASL PPP1R10 SETDB2 NRBF2 TXNL4B DIDO1 KLHL24 RAB33B ZNF160 FABP12 KCTD10 THAP5 PLPP5 MMP28 ZBTB35 COX19 ZNF234 SASH3 ZNF600 CYP7A1 HBP1
ANKLE2 ZNF426 NXF1 FKRP SOS2 XIAP RPAP2 SLC33A1 ZNF530 PURB ARHGEF2 ZNF596 PPP1R3B ZNF354C PLEKHF2 ITPKC RNF114 ZNF585A FAM53C PRDM4 NAXD ZXDB TRAF6 DCUN1D2 HERPUD1
ZNF304 ZC3H4 FAM193A SNRK SMURF1 TRIM56 DORIP1 FBXL12 VPS37C ZRANB2 DDIT3 MOCS3 LCAT WNT9A UBIAD1 STC2 ZFP41 BRD2 C3orf62 GADD45B ZNF646 CDC42EP1 NAA60 ZNF16 RNF19A
DUSP8 NIPA1 TRIM36 PARP16 HKDC1 ZNF256 CSRNP1 HGS EIF2AK3 IGHMBP2 OR10A6 PMAIP1 ANKRD42 ZFP30 CSRNP2 SIAH1 TSTD2 BAMBI ZNF142 XBP1 ZFAND2A MTRFR AP3M1 ZNF449 MED10
ZNF45 NFE2L2 ZNF197 SYCE1 TRIM21 GOLGA3 SPTY2D1 FEM1C KLF3 ZNF749 C6orf62 KLHL28 BFAR MAP3K14 MRNIP ZNF562 MISO1 ZNF317 SMCR8 ZNF134 ZNF222 SCAND3 ZNF75A APOL2 BRF2
PPP1R15A ZDBF2 ZNF84 RNASE7 BLTP3A PSORS1C2 DNAJC27 MAFG ZNF805 ZNF7 C10orf88 SPDYE2B POMZP3 KLF5 OTUD7B TADA2B BCL10 SACK1G LRATD2 ZNF669 YPEL2 MAFK TNFRSF12A LAMTOR3 GOLGA8H
CNST ULK1 LRIF1 ZNF687 NUDT19 ZNF140 OR51M1 APOBEC2 CCDC82 ZNF558 INHBE FNDC5 CD300E FUT1 AKIRIN2 C21orf91 IL2RA STK40 CCN2 ZNF432 CCDC85B RRP7A ADM2 LTO1 MYT1
AP3B2 DCTN4 SNIP1 DAPP1 ZNF175 EIF1 BTBD19 WDR47 ZNF442 SIRT1 AMMECR1L INHBC UBC RIMOC1 GADD45A GPR176 MEX3C ARHGEF5 ZNF570 RCHY1 GFRAL C5orf24 RTP4 MARVELD2 ZNF699
C8orf88 NSD3 TOB2 ZIM3 MIS12 SGPL1 ASB6 ZBTB43 SDE2 ZNF529

Decreased expression (193):
ADD3, ADGRA3, ALDH1A3, ANAPC5, ANKRD36B, ANXA8L1, AQP4, AREL1, ARL4C, ARL4D, ARL6IP5, ATG16L1, ATP6V0E1, B4GAT1, BCAR3, BCL11A, BCL7A, BCOR, BDKRB2, BHLHE41, BICC1, BMPR1A, BMPR2, BNC1, BTBD3,
BUB1B-PAK6, CALD1, CARNMT1, CCNF, CDC42BPA, CDH19, CETN2, CFAP298, CHN1, CHPT1, CLEC1B, COPG2, CTTNBP2, CYBC1, DAZAP2, DBF4, DCSTAMP, DENND2B, DEPP1, DICER1, DKK1, DLG5, DOK7, DPYSL2, DST,
DUSP6, DUSP7, EHMT1, EID1, EOGT, EOMES, ERCC6, EVA1A, EXT1, FAM222B, FAT2, FBXO5, FGFBP1, FHOD1, FIGN, FJX1, FNDC3B, FOXP1, GJB3, GLG1, GOLM1, GPR141, GPR87, GPSM2, HAS3,
HDAC1, HIP1, HJURP, HMGA2, HMGN3, HOXA10, IFNGR2, IL1RAP, IL4R, INSYN2B, ISL1, ITGA3, JAG2, KANK1, KIAA1671, KIF18B, KPNA2, KRTAP5-11, LFNG, LHX1, LRBA, LYPLA2, MAML2, MANEAL, MAP3K1,
MAP3K4, MAP3K9, MAP4K3, MARS2, MBNL3, MCIDAS, MGAT5, MIDEAS, MRM1, NAB1, NAV2, NPR2, NR2F2, NRP2, OSR1, PBX2, PCDHB7, PDP2, PET117, PIK3R1, PKN1, PLEKHA2, PLEKHG3, POLR3B, PPARGC1B,
PPP1R9B, PRAG1, PRPF38B, PTGFRN, PXT1, QSER1, RAB4A, RBIS, RFX7, RIN2, RNF43, RRS1, RSPRY1, RTL10, RTN4RL1, SDC3, SDHD, SEMA5A, SERPINE1, SF3B3, SFRP1, SLC20A1, SLC25A2, SLC31A2, SLC37A2,
SLC39A10, SOX13, SPRY2, SRGAP2, SRPK2, SSR1, ST3GAL5, STOM, STX6, SYPL1, TBC1D2, TCF7L2, TGFBR3, THRA, TLL1, TMEM126A, TMEM64, TNRC6A, TNRC6B, TNS2, TOMM22, TRABD2A, TRERF1, TSKU, TSLIG3A,
TTLL4, TWIST1, UBAP2L, UBE2C, UBE2F, UBTF, UGT8, UXT, VAV3, VDAC1, VDR, WEE1, XYLT2, ZBED2, ZBTB16, ZFP36L2, ZNF318, ZNF462

Set: GSE171572_3_v_2_tp53_human
mcf10a p53 ko mock tp53 ( / ) untreated cell line catalog # sigma aldrich (catalog clls1045) cells vs mcf10a p53 ko mmc tp53 ( / ) 0.5 mm methyl methanesulfonate 3 hours cell line catalog # sigma aldrich (catalog clls1045) cells (RummaGEO, )
Study: GSE171572
Link: https://rummageo.com/term-search?q=GSE171572
